Synaptic Vesicle Fusion And Recycling In Nerve Terminals In HD CHDI118
Mus musculus, Enrichr library HDSigDB Mouse 2021

Set type: gene signatures collected for Huntington's disease research
Resource: https://www.hdinhd.org/

Genes (56):
Actb Actg1 Amph Ap2a1 Ap2a2 Ap2b1 Ap2m1 Ap2s1 Cacna1a Cacna1b Cadps Calm1 Calm2 Calm3 Camk1 Chl1 Clta Cltb Cltc Cplx1 Cplx2 Dnajc5 Dnajc6 Dnm1 Hip1
Hspa8 Napa Nsf Picalm Pip5k1c Ppp3ca Ppp3cb Ppp3cc Rab3a Rimbp2 Rims1 Rph3a Sgta Sh3gl2 Slc17a7 Snap25 Snap91 Snapin Snca Ston2 Stx1a Stxbp1 Sv2a Syn1 Syn2
Synj1 Syp Syt1 Tspoap1 Unc13a Vamp2
